# Vilanterol_A-172

Organism: Homo sapiens
Source: Harmonizome dataset Tahoe Therapeutics Tahoe 100M Perturbation Atlas
Set type: drug perturbation
Association: gene-drug perturbation associations by differential expression of gene following drug perturbation
Measurement: gene expression by RNA-seq

Vilanterol perturbation in A-172 cell line (Tahoe Therapeutics)

Increased expression (100):
MT2A, AKAP12, PLAT, HSP90AB1, HSP90AA1, NUCKS1, DCBLD2, TRIO, SPTBN1, AHNAK, DST, SON, HDAC9, PTPN14, ITGA2, ABL2, RHOBTB3, CANX, PODXL, GAPDH, SEPTIN7, SQSTM1, STAT1, PRELID2, MAP1B,
ASPH, ANKRD11, PALM2AKAP2, MT1X, TLE4, CD44, GBE1, MBNL1, ANKRD12, MACF1, CACNA2D3, HNRNPA2B1, IFI16, FLNA, SPTAN1, FNDC3B, NFE2L1, NEK7, B2M, EFNA5, CDH2, CSNK1A1, COL8A1, POTEF, PBX3,
RND3, EXT1, OGA, HSPA5, PRRC2C, IGF2BP3, HSP90B1, CRIM1, ERBIN, SET, JMJD1C, PLOD2, LNPEP, PRSS23, RTN4, SLC38A2, EIF2AK2, ENO1, CBX3, GPRC5A, IFI6, BPTF, MSN, SAMD9, MPRIP,
CLTC, RUNX1, NIBAN1, PDLIM5, EIF4G2, WSB1, CALM1, GNAI2, SFTPA2, TOP2A, ANXA1, NAV2, BNIP3L, VEGFC, HIVEP2, PARP14, KPNA4, ACTN4, IGF2BP2, SERINC1, GARS1, SP100, UBXN4, HERC4, INTS6

Decreased expression (100):
- IGFBP3 (insulin like growth factor binding protein 3)
- VIM (vimentin)
- SPARC (secreted protein acidic and cysteine rich)
- PTMA (prothymosin alpha)
- DLG1 (discs large MAGUK scaffold protein 1)
- LOX (lysyl oxidase)
- FBN1 (fibrillin 1)
- COL1A2 (collagen type I alpha 2 chain)
- SERPINE1 (serpin family E member 1)
- AUTS2 (activator of transcription and developmental regulator AUTS2)
- LOXL2 (lysyl oxidase like 2)
- S100A6 (S100 calcium binding protein A6)
- ZFP36L1 (ZFP36 like 1 zinc finger CCCH-type)
- TPM4 (tropomyosin 4)
- FTH1 (ferritin heavy chain 1)
- SEMA5A (semaphorin 5A)
- GPC6 (glypican 6)
- SOD2 (superoxide dismutase 2)
- HLA-E (major histocompatibility complex, class I, E)
- ZBTB20 (zinc finger and BTB domain containing 20)
- SCD (stearoyl-CoA desaturase)
- AKT3 (AKT serine/threonine kinase 3)
- THBS2 (thrombospondin 2)
- HLA-B (major histocompatibility complex, class I, B)
- NDRG1 (N-myc downstream regulated 1)
- DIRAS3 (DIRAS family GTPase 3)
- ADAMTS6 (ADAM metallopeptidase with thrombospondin type 1 motif 6)
- FTL (ferritin light chain)
- CAVIN1 (caveolae associated protein 1)
- ABI3BP (ABI family member 3 binding protein)
- TNIP1 (TNFAIP3 interacting protein 1)
- SLC38A1 (solute carrier family 38 member 1)
- PSD3 (pleckstrin and Sec7 domain containing 3)
- UBC (ubiquitin C)
- COL6A1 (collagen type VI alpha 1 chain)
- P4HA2 (prolyl 4-hydroxylase subunit alpha 2)
- APBB2 (amyloid beta precursor protein binding family B member 2)
- SLC25A37 (solute carrier family 25 member 37)
- MEIS2 (Meis homeobox 2)
- TMSB10 (thymosin beta 10)
- ELL2 (elongation factor for RNA polymerase II 2)
- SH3BP5 (SH3 domain binding protein 5)
- INSIG1 (insulin induced gene 1)
- COL5A2 (collagen type V alpha 2 chain)
- TPM1 (tropomyosin 1)
- ABCA1 (ATP binding cassette subfamily A member 1)
- GTF2IRD1 (GTF2I repeat domain containing 1)
- SBF2 (SET binding factor 2)
- SORBS2 (sorbin and SH3 domain containing 2)
- TNS3 (tensin 3)
- FRMD5 (FERM domain containing 5)
- ANXA2 (annexin A2)
- COL5A1 (collagen type V alpha 1 chain)
- FLT1 (fms related receptor tyrosine kinase 1)
- NUFIP2 (nuclear FMR1 interacting protein 2)
- TNFRSF10B (TNF receptor superfamily member 10b)
- MBD5 (methyl-CpG binding domain protein 5)
- MSI2 (musashi RNA binding protein 2)
- P4HB (prolyl 4-hydroxylase subunit beta)
- CUX1 (cut like homeobox 1)
- RNF168 (ring finger protein 168)
- DDIT4 (DNA damage inducible transcript 4)
- TENM3 (teneurin transmembrane protein 3)
- FRMD4A (FERM domain containing 4A)
- VEGFA (vascular endothelial growth factor A)
- MTSS1 (MTSS I-BAR domain containing 1)
- TMOD1 (tropomodulin 1)
- DEPP1 (DEPP autophagy regulator 1)
- TAPBP (TAP binding protein)
- DKK3 (dickkopf Wnt signaling pathway inhibitor 3)
- ARL15 (ARF like GTPase 15)
- ULK1 (unc-51 like autophagy activating kinase 1)
- ZEB1 (zinc finger E-box binding homeobox 1)
- SMG6 (SMG6 nonsense mediated mRNA decay factor)
- NFKBIZ (NFKB inhibitor zeta)
- NPR2 (natriuretic peptide receptor 2)
- TUBB6 (tubulin beta 6 class V)
- GDF15 (growth differentiation factor 15)
- NBAS (NBAS subunit of NRZ tethering complex)
- IL32 (interleukin 32)
- SERINC3 (serine incorporator 3)
- HSPG2 (heparan sulfate proteoglycan 2)
- TM4SF1 (transmembrane 4 L six family member 1)
- COL1A1 (collagen type I alpha 1 chain)
- LDHA (lactate dehydrogenase A)
- DHRSX (dehydrogenase/reductase X-linked)
- C1orf21 (chromosome 1 open reading frame 21)
- RAD51B (RAD51 paralog B)
- DPYSL3 (dihydropyrimidinase like 3)
- RPS13 (ribosomal protein S13)
- GCC2 (GRIP and coiled-coil domain containing 2)
- HIVEP3 (HIVEP zinc finger 3)
- MRPS6 (mitochondrial ribosomal protein S6)
- TBC1D9B (TBC1 domain family member 9B)
- DKK1 (dickkopf Wnt signaling pathway inhibitor 1)
- ABCC4 (ATP binding cassette subfamily C member 4 (PEL blood group))
- CAMTA1 (calmodulin binding transcription activator 1)
- FNBP4 (formin binding protein 4)
- RAI14 (retinoic acid induced 14)
- HDLBP (high density lipoprotein binding protein)
